Organism: Homo sapiens
Source: Enrichr library LINCS L1000 CRISPR KO Consensus Sigs
Set type: genes differentially expressed after knockdown, knockout, mutation or overexpression of the named gene
Resource: https://maayanlab.cloud/sigcom-lincs/#/Download

Up-regulated or higher (244):
A2M, ACAT1, ACYP2, ADIRF, AGT, AHNAK2, AKR7A2, ALDH3A1, ALDH3B1, ALDH5A1, AMACR, AMZ2, ANGPT1, ANOS1, APOC2, APOL1, AQP3, ARL3, ASH2L, ATOX1, AVPI1, BAALC, BAMBI, BBOF1, BBOX1,
BGN, BIRC5, BPGM, C1R, C1RL, C1S, C3, CCN2, CD1A, CD3D, CD4, CD58, CD9, CETN2, CFAP20, CH25H, CHMP6, CHP1, CHRDL1, CIB1, CKB, CLDN10, CLEC11A, CLU, COG2,
COPS7A, COPZ2, COQ8A, COX5B, CP, CRIPT, CRNN, CRYBG1, CSTA, CYCS, CYP1B1, DAZAP2, DCUN1D1, DCXR, DEFB1, DNAJB9, DNAJC12, DNAJC6, DPYSL2, DRAM1, DYNLL1, EAF2, EBP, ECI2, EFEMP1,
EIF1AY, ELF3, EYA2, FABP7, FADS1, FADS2, FAM107A, FAM171A1, FEZ1, FGFR3, FOXC1, FRS2, GALNT11, GGH, GLRX5, GLTP, GPNMB, GPRC5A, GPX3, GRB7, GSN, GSTA4, HACD1, HIGD1A, HOPX,
HSBP1, HYAL1, ICAM3, ID1, IDH2, IER3IP1, IFT52, ITM2C, KCNJ15, KDM5D, KRT13, KRT15, KYNU, LAGE3, LAMP3, LGALS1, LRRC23, LSM1, LSM3, LTBP2, LTF, LY6D, LZTFL1, MCOLN1, MEF2C,
MLF1, MNAT1, MOXD1, MPC2, MSLN, MSMB, MSMO1, MT1X, MXRA7, NIPSNAP1, NME4, NNMT, NSDHL, OLFM1, PCGF2, PCOLCE2, PEBP1, PEX2, PHYH, PI3, PLAC8, PLTP, POLE2, POLR2I, POP5,
PPP1R3C, PRKCA, PRUNE2, PSMD10, PTGES, PTX3, RAB13, RAB40B, RAMP1, RETREG1, RFC5, RGS10, RGS2, RHCG, RIDA, RIMBP2, RNASE2, RNF141, RPP30, RPP40, RPS4Y1, RPS5, S100A2, S100A7, S100A8,
S100A9, SATB2, SCARA3, SCGB1A1, SCRG1, SEPHS1, SERPINA3, SERPINB3, SERPINB4, SERPINB6, SERPINB9, SERPING1, SFTPC, SFTPD, SIK1, SIRT3, SKP1, SLC22A4, SLC30A9, SLC35E3, SLPI, SMOX, SORBS3, SORD, SPARC,
SPINK5, SPOCK1, SPOCK2, SPON1, SPRR1A, SPRR2B, SPRR3, SRGN, SSR3, STAR, STEAP3, STN1, STOM, TAF9B, TCTN2, TFDP2, TGM2, TMEM100, TMEM14B, TMEM45A, TMEM50B, TMPRSS11D, TMT1A, TNFSF10, TOB1,
TPPP3, TRAM1, TRIM16, TRIP6, TSPAN1, TUBA1A, TXNDC9, UAP1, UBAC1, UBE2L6, UCHL1, UPK1B, VAMP5, VAMP8, VDR, XPO7, YTHDF1, ZMAT3, ZNF185

Down-regulated or lower (244):
CDH17 VAMP1 FABP4 CDK5RAP3 GCG PLXNC1 SLC7A1 PIP ITSN2 GULP1 CCNG2 PDE10A TAC1 WWC3 OGN FMOD PLS3 ATP1A2 CCNL1 HK2 CD69 UBR4 NEFH SLC39A6 GATA6
KCNJ2 PKP2 LEF1 WIPF1 TWIST1 ESYT1 TRIB3 CHD4 TTC39A TUBB2B CRABP1 DHRS2 CITED1 PDGFRA ANKRD11 GAB2 BRD2 RTN2 COL3A1 PPM1B CPE BRD4 KRT23 ELOVL5 NAV3
KCNK12 ARNT2 KLF5 MTUS1 FOXO1 AGAP1 WLS KLK5 ARHGEF7 STXBP6 PLXNA2 STK10 IARS2 TNMD ARHGEF2 KANK1 MYC LAMA4 NAA15 ADGRL2 RGS16 ALG8 ANXA3 TRIO SFRP4
ANKRD12 STX3 AP1G2 SLC38A1 SPRY1 SRSF11 TFF3 SOX17 ZNF160 CDH11 GNA11 PLEKHM1 ZHX2 PXDN GLS KDM6A RLF EPHA4 ANKRD27 DACT1 SGCD SCGB1D2 OGT EPB41L3 GAS7
STC2 ACSL1 LMNB1 HSPA6 PLIN2 IQGAP2 PHACTR2 MPPED2 UGT8 HMGB2 SELE VPS37B RNASE1 SCUBE2 CD36 SLC12A2 RUNX1T1 AHNAK CUX1 MLPH SCGB2A1 HOXB6 PELI1 ATP13A2 ZNF83
CDC42EP3 DGKD RSRP1 EFNB2 AMOTL2 CELF2 PDPK1 ZZEF1 SUN1 SLC25A13 DNAJA3 NPIPB3 ZBTB20 MMP2 KDR COL6A2 CDC42 CILP COL11A1 RHOBTB3 GOLGA8A GCH1 ACKR3 CPB1 PNN
PMM2 STK38 YAP1 CCNL2 NBPF10 SPINK1 RGS5 MAPK8IP3 ETS1 FGR ANGPT2 EML3 TENT4A NOTCH2NLA PLAAT3 GPC3 MBP OLFM4 EGFL6 CHAC1 CELF1 ATP8A1 ASNS SULT1C2 P2RX5
PPFIA1 PAK1 IFRD1 SCGB2A2 SPEN IGF2BP3 ZNF721 NID2 TSPAN15 ACADVL EIF2AK3 VTCN1 INHBB CD22 ADGRG6 WSB1 SH3BP4 ZNF91 NRXN3 BST2 OXA1L MYO1D JUP TNFRSF10B RIPOR2
APOD HSPA9 IGHMBP2 AZGP1 SNAI2 ALDH1A2 PLK2 SLC7A5 PPP1R13B NIT1 LDB3 ADGRL4 STAG2 RSF1 NAV2 IRS1 SPON2 NUP58 DOCK9 PEG10 BACH2 CDK11A LGALS4 PRR7 PJA1
KCTD14 PEG3 AGR2 DPP4 JCAD MARCKS CHN2 DDX21 EXT1 RB1 OSBPL10 NOTCH1 MYBPC2 LAMP5 TPBG ZNF589 PDGFD CDH1 DNAJB14

Set: PLXNB1
